SARS-CoV MA15_Day4-PFU-10^4_None_GSE33266
Homo sapiens, Harmonizome dataset GEO Signatures of Differentially Expressed Genes for Viral Infections

Study: GSE33266
Link: http://www.ncbi.nlm.nih.gov/geo/query/acc.cgi?acc=GSE33266
Set type: virus perturbation
Association: gene-virus associations by differential expression of gene following viral infection
Measurement: gene expression by microarray

Increased expression (300):
ELK3, CBX3P2, WDHD1, COL7A1, MAPK1IP1L, CATSPERB, ANKS3, MIER1, EIF3E, LOC100507599, NAA30, STUM, ST3GAL3, RMND5B, GSTT1, USP14, HTATIP2, SSH3, TMEM140, TOPORS, FAU, LDLR, ARNT2, KCNH2, LOC152286,
TMEM127, TM9SF4, TYROBP, COL4A1, NPY6RP, ANKRD44, MAOB, EXOSC1, FBF1, DERA, PRRC1, TBR1, CLEC12A, LPL, EXOC7, PLEKHM1P1, SSRP1, ARHGAP28, TMCC3, APOD, FKBP8, UCP2, CCDC158, HOXB13, MYBL1,
COL4A4, RUNDC1, COL25A1, RPS10, ATG10, OTUD3, ZBTB10, CWH43, LYAR, FLJ25715, TMEM53, LDLRAD1, LRFN1, OAS3, KIF1A, APOLD1, HTRA2, TSSK6, CDC6, HSD17B7, VPS39, PLPP4, MTA3, IDI1, SLCO2A1,
ZNF615, DNAJB6, ASB9, LDLRAD3, BMP4, BAIAP2, SENP5, ZMYND19, AP1AR, DHFR2, TTLL10, SKIL, NCF4, PDLIM3, ADK, SPATA13, RASSF9, TLCD3A, C5orf58, CD72, PSMD5, KCNG1, EN1, PYGO1, NRBP2,
HSD17B12, OLFML2A, HINT1, CRHR2, EMILIN3, WT1, ARMC10, EHD2, TAPT1, JMJD7, MED13, TPCN1, NFE2, ARAP3, USO1, PLAAT5, LCOR, BNIP1, MRPL42, SAMD9L, RCL1, MOSPD1, BEX3, ZHX3, RBMS1,
IFNA21, RAET1E, MS4A5, EGLN3, RELCH, AZIN1, TACSTD2, GCSHP3, SEC24C, SLC12A2, LIMCH1, KCNJ16, TBL1XR1, C8orf33, CASP4, TRIM8, MOCOS, SMYD3, USP25, FAT3, NUP210L, KCNA7, ACVR2B, DHX16, YWHAZ,
IFI44, RLIG1, DIO3, ZNF676, GPATCH4, TSFM, PHF1, KLHL27, CHST5, GET3, ARHGAP8, GFPT2, RIBC1, PRR5, SLC25A37, POLR3D, ENO1, CLIP1, MBNL3, TMEM97, GPR18, UNC5CL, TXNDC12, ARHGEF3-AS1, TKT,
BCL2L2, PPIB, CCDC187, SLC12A8, SIK2, PMEPA1, TCTN2, LPP, GIMAP6, BAZ2B, SH3PXD2A, PKDCC, LNPEP, UBE2A, C6orf89, CABP1, RP1L1, CFAP263, AR, RAB1A, FIBIN, DENND1B, H2AC12, SLC43A3, FSIP1,
GPR12, ADGRA1, COBL, EVI5, NDUFAF6, PSTPIP1, ALKBH1, SCUBE3, SDC1, XCR1, CTDSP1, SLC66A2, CAPN5, NANS, PAX4, SMAD6, SUFU, EZR, GPR68, ERN2, FGF18, ZNF580, HYOU1, CBY1, DNAH3,
MBD3, TNRC6C, S100A10, ERVH48-1, POU5F1P3, ACTA2, TMEM116, SNX8, SHC4, L1CAM, LRRTM2, DHODH, JCAD, FGF5, MATR3, ATP5MJ, KIR3DL1, LOC441124, CPSF7, MC2R, SGCB, TM7SF2, SLC5A7, NKX2-2, SNX7,
ADCK5, PCSK1N, ZNF668, FLOT2, PYY, C3, CIP2A, ERAP1, FLT3, SART3, TAFA4, VMA22, EIF1AX, CCNJ, POLD1, KLHL34, MPDU1, KRT5, PLGLB1, PLEKHG2, FLJ22184, EDARADD, WBP11, REG1A, KRT38,
NQO1, XKRX, SAR1A, RBM20, FBXO8, ZNF598, SAMD11, ITGA4, TNFAIP6, LUM, PNPLA5, KCNA4, CD300LF, STX4, ATF7, SLC8A1, RNF31, ELOF1, RPS6KA1, UBXN1, GGT6, POLA2, NSG2, ADGRB3, CPSF2

Decreased expression (300):
RASGEF1B, NIBAN1, OR5D16, MTARC1, JUND, DIS3L, GAFA1, ZFYVE19, OR1G1, PCSK5, PRR3, AGAP1, VAMP3, XPO7, PNPO, CIBAR2, DAGLA, GEMIN8, CDKAL1, RLN3, FUT7, MTCH2, SRGAP2, STXBP3, TRIM3,
ENO4, RHOD, TFPI2, DIXDC1, CFAP47, RTRAF, GHDC, LIX1L, FANCB, PRSS46P, ADAM17, TMEM204, SELENON, SH2D5, GRM4, CYP4X1, XKR4, DICER1, ARL16, ZNHIT2, DDX59, OR4P4, FZD8, GCC2, TRIM52,
PSMB7, LOC100287166, TFDP2, C5orf24, PRR12, UBQLN2, CAPZA3, HOXD11, RGS5, CEP128, H4C3, EEA1, RBSN, FILIP1, SLCO1B3, GDE1, KCTD5, ESR1, SPX, ABCC9, PITX3, KRT33A, PTCH2, ETF1, PUS7,
NHLRC2, COMMD5, DYNC2I1, IRAK1BP1, HIBADH, GCAT, H2AZ1, APOL3, SPATA9, NFIL3, KCTD13, NEUROD6, TBC1D21, NF1, PTGR3, TRAK1, KLC1, STPG4, SLC6A2, ZNF536, GABBR2, FSIP2, HOMER3, LRP6, ZNF528,
SERPIND1, PRR18, CCDC126, MMP13, TRANK1, EDAR, FBL, UNC45B, STYXL1, ACACA, WASHC1, FAM153A, MAP3K13, TMEM229B, ACAT2, LINC00307, MNAT1, SLC13A2, NEU2, ERICH1, IL36RN, MIGA2, SDC4, WDR3, HTR3C,
COL6A5, HOXB2, COQ10B, C1orf116, WDR77, ZNF365, ASTN1, CPNE3, ZMAT1, BBOF1, ALAD, IHH, DKK3, ALPG, RP1, CYP4F11, OR6W1P, VPS45, PRSS21, DRAP1, CDH22, TSR2, OR4A5, LOC100506317, IGFBP6,
PIWIL1, OSGEPL1, PPP2R2C, LOC728637, LOC100147773, SLC5A1, HOXB9, CFAP57, SLC16A2, OMA1, CCP110, SCN3A, DAAM2, LOC100132790, BCL2L12, NACA2, MT-CO3, FDXACB1, FHIP1B, STH, KIF13A, EXOSC9, SARM1, SDF2, TBC1D8,
KIF14, RPRM, H3C4, RCN3, DENND3, ZSWIM2, SLC7A8, MUC4, KLF4, CLIP2, NPTX1, ASPN, BEX1, UBE3C, POLR2D, RO60, MIR646HG, MACF1, KRTCAP3, PON2, ZNF174, RAB34, MAP3K8, RIDA, KLHL12,
TLCD4, TENT4B, PANK2, CPSF1, PLEK2, TMEM178A, SRF, AQP5, SFT2D1, MOGAT1, GPR101, ZFP36L2, KCNMB4, AGRN, TMEM94, SLC6A19, ZNF343, COL17A1, PDZD2, PDE4DIP, ASGR2, DNAI1, LILRA1, PDLIM7, TSG101,
KIAA0408, OR13J1, KCNAB2, TBC1D9B, TSSK2, EVL, ULBP2, EWSAT1, NANOS1, STX7, KDR, GTF2I, GPR143, VASH1, ZFP14, MRPL45, AASS, TFEC, PHC2, OGN, EVI5L, RAB1B, SIVA1, DPM3, CD101,
URI1, MRPS7, RNF130, IRAG1, ANKRD28, SNAPC4, MAGEE2, BOLL, ADGRF5, DRD5, KLHL30, WFDC11, PLA2G4F, KRTAP11-1, PSPN, CIC, SHD, MIA2, SKIC3, OTUD4, FARS2, LAT2, KIAA0040, ACYP2, SNORD116@,
NRXN2, MND1, FKBP5, SLC10A6, PLEKHO1, EPAS1, GLT6D1, NANOG, TFAP2D, DSG2, CD6, CXCR2, ANKRD30A, TNFSF15, APBB1IP, TTC28, CDK17, TADA2A, ZNF85, FHIT, MAGIX, FOXP2, RPS20, ZNF292, ADPRM
